GPR107
Homo sapiens, CM4AI KOLF21J CRISPRi Gene Perturbation Atlas, Harmonizome

Up-regulated genes (265):
ABRA, ACR, ACVRL1, ADAMTSL4, ADGRE3, AGXT2, AKAP10, AKAP9, ALDOB, ALKAL1, ALPK3, ANKRD34A, ANKRD61, APOBEC3A, APOBEC4, AQP1, ARHGAP20, ARL15, ARR3, ARSF, ATM, BHMT2, C11orf91, C3AR1, C8B,
CA7, CARD19, CARNS1, CBLN2, CC2D2A, CCDC148, CCDC51, CCDC83, CD300LF, CDKN2B, CEP89, CES5A, CFB, CFP, CIITA, CIROZ, CLCA1, CLEC18B, CLRN2, CMTM7, COXFA4L3, CRYGN, CSF1R, CTNNA2, CTNNBL1,
CYP27B1, CYP2F1, DEFB131B, DERA, DERPC, DICER1, DLK2, DLX3, DMTF1, DND1, DRC7, DRC8, DUSP16, DUXB, EBI3, EDAR, ELMO1, ENO3, ERVW-1, ESCO1, ETV3L, EXOC3L4, FAM167A, FAM177B, FAM227A,
FAM228A, FAM90A11, FOXN3, FUT6, FXYD2, GABRE, GADL1, GALNT5, GBP3, GCM1, GCNT3, GCSAML, GGN, GLIS2, GMEB2, GNGT2, GOLGA6B, GOLGA7B, GOLGA8R, GPR20, GUCY2F, GYPB, GYPE, H2BW2, H3C11,
HBE1, HCRTR2, HCST, HGD, HHAT, HIGD2B, HJV, HMCES, HMGCLL1, HNF1B, HPX, HS3ST6, IL16, IL17D, IL22RA1, IL27, IRX5, ITGB2, KCNJ9, KCNS2, KCNV1, KISS1, LIN7C, LIPC, LMOD2,
LMX1A, LPA, LRIG1, LRIT3, LRRC31, LRRC52, LRRC55, LRRC74A, LVRN, LY6G5C, LY6G6D, LY6L, LYVE1, MAP2K6, MAP3K7, MEIOSIN, MFAP4, MFNG, MIER1, MIPEP, MPO, MUC22, MYEOV, MYH7B, MYOM2,
NADSYN1, NCR3, NFKBIB, NOL6, NOTCH1, NOTCH2NLB, NPAP1, NPHS2, NRSN1, NTM, OOSP1, OPTN, OR10A6, OR2L2, OR52P1, ORM2, OXGR1, P2RX3, PAPSS1, PARD3B, PBOV1, PCDHB11, PDZK1, PFKFB1, PGC,
PHF21A, PIK3R6, PIP4K2B, PIRT, PITX2, PJVK, PKD1L1, PLA2G4D, PLCXD3, PLEKHG7, POF1B, POU4F1, PPEF2, PRICKLE2, PSMA8, PTP4A1, PTPN20, PWP2, RAB36, RAB9B, RAPSN, RASA1, RASA4, REPS1, RFX5,
RIIAD1, RLIM, RNASE7, RNF148, RSAD1, S100G, SAMD15, SERPINB2, SGTA, SLC10A6, SLC22A1, SLC35G2, SLC6A18, SLIT2, SLITRK2, SPATA9, SPDYE11, SPINK6, SPOCK3, SRL, SSBP2, SSTR3, STMND1, TAS2R42, TBC1D28,
TBC1D4, TBCK, TCN1, TESK2, TFAP2A, TFPI, THEMIS, THRSP, TMEM132C, TMEM143, TMEM169, TMEM175, TPTE, TRIM77, TRPM8, TSPAN32, TTC9B, TTF1, TUBB1, UACA, UBAP2, UGT2A1, UMOD, UPB1, UPK3B,
UTS2R, VEGFD, VIPR2, VMO1, VSIR, WFDC2, WFDC5, ZACN, ZDHHC24, ZDHHC7, ZIC2, ZNF25, ZNF284, ZNF460, ZNF701
